CPC006 NCIH508 6H-fluspirilen-4.21
Homo sapiens, Enrichr library LINCS L1000 Chem Pert

Set type: genes differentially expressed after treatment with a drug or compound
Resource: https://clue.io/

Up-regulated or higher (83):
P2RY2, ADCK2, MIA2, COL4A3, PTPN21, COCH, PATJ, TMEM144, CEP68, PPP1CA, MPP3, PPIA, MMP1, KDM4A, RNASEH2A, CEP104, CLU, CCR1, ATG3, NPR3, GOLPH3, ARHGAP28, ARHGEF10, DEFB1, SEC63,
ASAP2, LOC100507619, HSPA1L, HTR3A, TAF1D, CLTB, DR1, CACNA1G, NOX4, CACNG5, PLSCR2, NOL7, GPR85, ATRAID, DTNA, ITGBL1, CRHR2, HAVCR1, BMP15, ITIH3, PPFIBP2, PIGF, FOXM1, NEU2, EIF4E,
ALDH1A3, NOS2, TERF1, IFNGR1, FERMT2, UTP25, NPDC1, NPR2, KNL1, ADCYAP1R1, ARMCX6, PPAN, IL16, APOA1, HTATSF1, CYCS, IL22RA1, SHTN1, WWC2, POU3F2, ENSA, L1CAM, CLN8, RENBP, ITPR1,
WASHC3, ZRSR2, PTPN22, CACNG4, INPP5B, SLC29A1, ULK2, MFNG

Down-regulated or lower (130):
- ATP2A3 (ATPase sarcoplasmic/endoplasmic reticulum Ca2+ transporting 3)
- BFAR (bifunctional apoptosis regulator)
- KPLCE (KPRP N-terminal and LCE C-terminal like protein)
- ASB4 (ankyrin repeat and SOCS box containing 4)
- CLDN14 (claudin 14)
- ASPN (asporin)
- CRIPT (CXXC repeat containing interactor of PDZ3 domain)
- CCHCR1 (coiled-coil alpha-helical rod protein 1)
- HIKESHI (heat shock protein nuclear import factor hikeshi)
- CASP3 (caspase 3)
- HLTF (helicase like transcription factor)
- NALF2 (NALCN channel auxiliary factor 2)
- BMP7 (bone morphogenetic protein 7)
- FAM13A (family with sequence similarity 13 member A)
- CCDC81 (coiled-coil domain containing 81)
- HLA-DRA (major histocompatibility complex, class II, DR alpha)
- MNAT1 (MNAT1 component of CDK activating kinase)
- CROCC (ciliary rootlet coiled-coil, rootletin)
- ADRB2 (adrenoceptor beta 2)
- RARB (retinoic acid receptor beta)
- ARID4B (AT-rich interaction domain 4B)
- AP3S2 (adaptor related protein complex 3 subunit sigma 2)
- ENPP1 (ectonucleotide pyrophosphatase/phosphodiesterase 1)
- ADSS2 (adenylosuccinate synthase 2)
- CALCRL (calcitonin receptor like receptor)
- CEP57 (centrosomal protein 57)
- RBM15B (RNA binding motif protein 15B)
- COBLL1 (cordon-bleu WH2 repeat protein like 1)
- C6orf47 (chromosome 6 open reading frame 47)
- NPC1 (NPC intracellular cholesterol transporter 1)
- PIN1 (peptidylprolyl cis/trans isomerase, NIMA-interacting 1)
- HGFAC (HGF activator)
- PSME2 (proteasome activator subunit 2)
- ARHGAP11A (Rho GTPase activating protein 11A)
- CHRNG (cholinergic receptor nicotinic gamma subunit)
- KLF3-AS1 (KLF3 antisense RNA 1)
- GYS1 (glycogen synthase 1)
- DBP (D-box binding PAR bZIP transcription factor)
- CEP83 (centrosomal protein 83)
- ITGA8 (integrin subunit alpha 8)
- DLG3 (discs large MAGUK scaffold protein 3)
- ZNF586 (zinc finger protein 586)
- EFNA5 (ephrin A5)
- XPNPEP2 (X-prolyl aminopeptidase 2)
- TSPAN4 (tetraspanin 4)
- IFNA2 (interferon alpha 2)
- GGCX (gamma-glutamyl carboxylase)
- BACE2 (beta-secretase 2)
- TPD52L2 (TPD52 like 2)
- CTNNA1 (catenin alpha 1)
- RSRP1 (arginine and serine rich protein 1)
- ADAMTS9 (ADAM metallopeptidase with thrombospondin type 1 motif 9)
- HDC (histidine decarboxylase)
- PNLIPRP2 (pancreatic lipase related protein 2 (gene/pseudogene))
- HDGFL3 (HDGF like 3)
- ACAT2 (acetyl-CoA acetyltransferase 2)
- NPRL2 (NPR2 like, GATOR1 complex subunit)
- ADM (adrenomedullin)
- CADM4 (cell adhesion molecule 4)
- ADAMTS7 (ADAM metallopeptidase with thrombospondin type 1 motif 7)
- SLC25A16 (solute carrier family 25 member 16)
- ATG9A (autophagy related 9A)
- UFM1 (ubiquitin fold modifier 1)
- PKLR (pyruvate kinase L/R)
- LAMA3 (laminin subunit alpha 3)
- ATP2B2 (ATPase plasma membrane Ca2+ transporting 2)
- FRS2 (fibroblast growth factor receptor substrate 2)
- GAS8-AS1 (GAS8 antisense RNA 1)
- EPS8 (EGFR pathway substrate 8, signaling adaptor)
- TIMM17B (translocase of inner mitochondrial membrane 17B)
- CREB3L1 (cAMP responsive element binding protein 3 like 1)
- JADE2 (jade family PHD finger 2)
- AOX1 (aldehyde oxidase 1)
- MAPKBP1 (mitogen-activated protein kinase binding protein 1)
- GATA3 (GATA binding protein 3)
- HLF (HLF transcription factor, PAR bZIP family member)
- CCL18 (C-C motif chemokine ligand 18)
- ATP6V0A2 (ATPase H+ transporting V0 subunit a2)
- RBM6 (RNA binding motif protein 6)
- CACNB1 (calcium voltage-gated channel auxiliary subunit beta 1)
- CCDC25 (coiled-coil domain containing 25)
- BTBD3 (BTB domain containing 3)
- ALMS1 (ALMS1 centrosome and basal body associated protein)
- DPT (dermatopontin)
- HADHB (hydroxyacyl-CoA dehydrogenase trifunctional multienzyme complex subunit beta)
- AP1M2 (adaptor related protein complex 1 subunit mu 2)
- PAK6 (p21 (RAC1) activated kinase 6)
- NPBWR2 (neuropeptides B and W receptor 2)
- RAI14 (retinoic acid induced 14)
- APOOL (apolipoprotein O like)
- GSTZ1 (glutathione S-transferase zeta 1)
- HNRNPH2 (heterogeneous nuclear ribonucleoprotein H2)
- ATP2C1 (ATPase secretory pathway Ca2+ transporting 1)
- OXA1L (OXA1L mitochondrial inner membrane insertase)
- ATP6V1C1 (ATPase H+ transporting V1 subunit C1)
- NFIL3 (nuclear factor, interleukin 3 regulated)
- CDK2 (cyclin dependent kinase 2)
- ATXN7L1 (ataxin 7 like 1)
- APMAP (adipocyte plasma membrane associated protein)
- PMP22 (peripheral myelin protein 22)
- EIF1 (eukaryotic translation initiation factor 1)
- EHMT1 (euchromatic histone lysine methyltransferase 1)
- EPHB3 (EPH receptor B3)
- EAF2 (ELL associated factor 2)
- C2 (complement C2)
- LINC00652 (long independently transcribed non-coding RNA 652)
- NFE2L2 (NFE2 like bZIP transcription factor 2)
- TOMM70 (translocase of outer mitochondrial membrane 70)
- HMBS (hydroxymethylbilane synthase)
- AQP1 (aquaporin 1 (Colton blood group))
- MAGEB2 (MAGE family member B2)
- EDA (ectodysplasin A)
- CLDN3 (claudin 3)
- B4GALT1 (beta-1,4-galactosyltransferase 1)
- NPEPL1 (aminopeptidase like 1)
- ST3GAL6 (ST3 beta-galactoside alpha-2,3-sialyltransferase 6)
- INPP1 (inositol polyphosphate-1-phosphatase)
- SOX11 (SRY-box transcription factor 11)
- PLA2G4A (phospholipase A2 group IVA)
- CD163 (CD163 molecule)
- APOE (apolipoprotein E)
- REEP4 (receptor accessory protein 4)
- GFER (growth factor, augmenter of liver regeneration)
- EXTL1 (exostosin like glycosyltransferase 1)
- HEG1 (heart development protein with EGF like domains 1)
- ADGRE5 (adhesion G protein-coupled receptor E5)
- ABCF3 (ATP binding cassette subfamily F member 3)
- TCERG1 (transcription elongation regulator 1)
- CCL5 (C-C motif chemokine ligand 5)
- DUSP3 (dual specificity phosphatase 3)
